BRD-K36055864_-666_HEPG2_6.0_h_10.0_um
Homo sapiens, Harmonizome dataset LINCS L1000 CMAP Signatures of Differentially Expressed Genes for Small Molecules

Set type: small molecule perturbation
Association: gene-small molecule associations by differential expression of gene following small molecule perturbation
Measurement: gene expression by L1000 assay

Increased expression (80):
- 1060P11.3
- AQP1 (aquaporin 1 (Colton blood group))
- AQP3 (aquaporin 3 (Gill blood group))
- ARID4B (AT-rich interaction domain 4B)
- BRD4 (bromodomain containing 4)
- BTG3 (BTG anti-proliferation factor 3)
- CA2 (carbonic anhydrase 2)
- CCN1 (cellular communication network factor 1)
- CDC42BPA (CDC42 binding protein kinase alpha)
- CHIC2 (cysteine rich hydrophobic domain 2)
- CLIC4 (CLIC family member 4)
- CLU (clusterin)
- CXCL13 (C-X-C motif chemokine ligand 13)
- CXCL14 (C-X-C motif chemokine ligand 14)
- DUSP6 (dual specificity phosphatase 6)
- EFNA1 (ephrin A1)
- EGR1 (early growth response 1)
- F2RL1 (F2R like trypsin receptor 1)
- FGG (fibrinogen gamma chain)
- FNDC3B (fibronectin type III domain containing 3B)
- FOXO1 (forkhead box O1)
- GADD45A (growth arrest and DNA damage inducible alpha)
- GADD45B (growth arrest and DNA damage inducible beta)
- GBP1 (guanylate binding protein 1)
- GBP2 (guanylate binding protein 2)
- GCH1 (GTP cyclohydrolase 1)
- GEM (GTP binding protein overexpressed in skeletal muscle)
- GUCY1A1 (guanylate cyclase 1 soluble subunit alpha 1)
- H1-0 (H1.0 linker histone)
- H4C3 (H4 clustered histone 3)
- HES1 (hes family bHLH transcription factor 1)
- HHEX (hematopoietically expressed homeobox)
- HOXA5 (homeobox A5)
- ICAM1 (intercellular adhesion molecule 1)
- ID2 (inhibitor of DNA binding 2)
- ID4 (inhibitor of DNA binding 4)
- IER2 (immediate early response 2)
- IER3 (immediate early response 3)
- IKZF1 (IKAROS family zinc finger 1)
- INHBA (inhibin subunit beta A)
- INHBB (inhibin subunit beta B)
- INPP1 (inositol polyphosphate-1-phosphatase)
- JUN (Jun proto-oncogene, AP-1 transcription factor subunit)
- KDM5B (lysine demethylase 5B)
- KLF10 (KLF transcription factor 10)
- LGALS8 (galectin 8)
- MED13 (mediator complex subunit 13)
- MMP9 (matrix metallopeptidase 9)
- MTUS1 (microtubule associated scaffold protein 1)
- MYC (MYC proto-oncogene, bHLH transcription factor)
- NAB1 (NGFI-A binding protein 1)
- NFAT5 (nuclear factor of activated T cells 5)
- NRIP1 (nuclear receptor interacting protein 1)
- PDE8B (phosphodiesterase 8B)
- PLK2 (polo like kinase 2)
- PLOD2 (procollagen-lysine,2-oxoglutarate 5-dioxygenase 2)
- PLVAP (plasmalemma vesicle associated protein)
- PLXNC1 (plexin C1)
- PRKACB (protein kinase cAMP-activated catalytic subunit beta)
- PRRC2C (proline rich coiled-coil 2C)
- QKI (QKI, KH domain containing RNA binding)
- RDX (radixin)
- RELB (RELB proto-oncogene, NF-kB subunit)
- RRP8 (ribosomal RNA processing 8)
- RYBP (RING1 and YY1 binding protein)
- S100A8 (S100 calcium binding protein A8)
- SCAF11 (SR-related CTD associated factor 11)
- SCUBE2 (signal peptide, CUB domain and EGF like domain containing 2)
- SERPINA1 (serpin family A member 1)
- SFRP1 (secreted frizzled related protein 1)
- SMAD3 (SMAD family member 3)
- SON (SON DNA and RNA binding protein)
- SOX4 (SRY-box transcription factor 4)
- SRP72 (signal recognition particle 72)
- TCF7L2 (transcription factor 7 like 2)
- TNFRSF12A (TNF receptor superfamily member 12A)
- TNFSF10 (TNF superfamily member 10)
- TXNIP (thioredoxin interacting protein)
- UBXN4 (UBX domain protein 4)
- UGT2B28 (UDP glucuronosyltransferase family 2 member B28)

Decreased expression (56):
ACTA2, ANPEP, ASNS, ATP1A2, C6orf62, CANT1, CCNG1, CDC25B, CRYBG1, CSK, CSTA, DCN, DEGS1, DNAJB1, EEIG1, EIF5, GDE1, GLRB, GNPTAB, GSTP1, HERPUD1, HSPA8, IGKV4-1, IGLV2-23, MAGED1,
ME1, MME, MTHFD2, NETO2, OLFM4, PGK1, PIR, PKM, PPP1R3C, PRPF4, PRUNE2, PSAT1, RAP2A, RPL27A, RPS11, RPS6KA2, SCNN1A, SEC22B, SEL1L3, SLC7A11, SRPX, STC1, SYBU, TLCD3A, TMC5,
TMEM97, TSPAN8, TSPYL5, TXN, UCHL1, VDAC1
